Simazine
Homo sapiens, Enrichr library LINCS L1000 Chem Pert Consensus Sigs

Set type: genes differentially expressed after treatment with a drug or compound
Resource: https://maayanlab.cloud/sigcom-lincs/#/Download

Up-regulated or higher (247):
GPNMB, SNX11, TWF2, RARRES2, TRMT2B, CD36, CNN1, NPIPB3, AUTS2, PIP5K1A, MEX3D, GLUL, DNMT3A, CENPF, PHB2, SLC6A8, MAT2B, GPRC5A, ARHGAP32, PRPF19, BAZ1B, DMBT1, SS18, OXA1L, EPB41L4B,
PRKCA, PMP22, SINHCAF, MPHOSPH8, NRN1, GNE, HSPH1, DEPP1, UQCRC2, MUC5B, LPL, RELB, RRS1, SOX9, RBMS1, DAP, JADE2, EIF2S3, COL9A3, LMNB1, NUPR1, CXCL13, SPIB, CD93, PJA2,
ACTR2, KRT14, NUSAP1, ITGA6, TMED9, CKAP2, RNF125, MS4A12, PRMT1, ALDH1A3, ZYX, RIN2, FAR2, PHKA1, ARID4B, MAOA, APOBEC3B, RTCB, SERPING1, PCDH9, ACTG2, VSIG4, CLDN7, FOXM1, GPRC5B,
TUBA1A, CSNK1A1, SLC6A14, FABP7, SORBS1, SNX7, REPIN1, RBMX, PHLPP2, NRP1, YME1L1, TNFSF10, CNN3, MSL1, TUBB, AP1S1, RGS4, LMOD1, NFIB, CCL18, CLCA1, GPA33, TFPI2, TIMP3, NPIPA1,
STK38L, PTPRF, FBXL14, MLF2, YWHAH, TPI1, SRP72, C1QA, GPI, RASGRP3, ADH1B, FXYD6, MMP7, OLFM4, PDAP1, TMEM158, CTNND1, TPM4, ZNF652, GABRP, LMO3, RNF130, COG5, LAMA4, MATR3,
ZNF207, ABCA1, CCL13, ACTA2, WIF1, BPIFA1, PIP, MAFB, GANAB, CST3, ELF5, IL2RG, CASP2, CD59, PSMB8, TPX2, PCOLCE2, GNAS, LTF, SET, EMP1, HNRNPL, ETHE1, APEX1, SLC26A3,
CAV2, KRT17, DMXL2, FBL, HIRA, PODXL, IER2, CX3CL1, ADO, TARP, VASP, EDNRB, BAHCC1, UBE2E3, FABP4, AKAP12, ARPP19, PHLDA1, CD14, KIF14, KRT81, A2M, MRTFB, ASPM, PKD2,
COG7, MKI67, FOXC1, ATP9A, FAM13B, GADD45B, CDK14, EFNB3, PEA15, NR1I2, ITGB4, DAZAP2, ZG16, FCGBP, PTPRO, FOXG1, SOX10, LHFPL2, NDRG2, SMC1A, RHBDF1, CAPRIN1, TBC1D1, FMO2, CD200,
CCNB1, DNM1L, S100B, VPS51, KDM6A, STK39, CCL17, SRSF1, PDE3B, PXDN, CFLAR, RUBCNL, GULP1, CS, VGLL4, TAGLN2, CRYAB, DNAJC7, DLST, PNMA8A, PLXNA1, KHNYN, DMD, KIF20A, KCNN4,
CEACAM1, EGR2, RAD23B, MX1, IGSF3, FABP6, MIA, C1QB, EIF5, NOTCH3, SOX11, DLD, ATF4, ELF1, SERPINA3, IFI27, CANX, LGALS4, MGP, KMO, CA2, POSTN

Down-regulated or lower (245):
ABAT, ABCB6, ABCC4, ABHD14A, ABLIM1, ACAA1, ACKR3, ACSM3, ADAM9, ADCY9, ADD3, AFP, AGT, AGTR1, AHSG, AKR1C1, AKR1C2, AKR1C3, AKR7A2, AKR7A3, ALB, ALDH1A1, ALDH3A1, ALDOB, AMBP,
AMMECR1, ANK2, AOC1, APOA1, APOA2, APOB, APOBEC3G, APOH, APOM, AREG, ASCL1, ASRGL1, ASS1, ATP5IF1, BAG2, BANK1, BASP1, BDH2, BHMT2, BIN1, BMP2, CADM1, CALB1, CASP10, CCL20,
CD69, CDC42EP3, CEBPZ, CEMIP2, CGA, CHI3L1, CHN2, CLC, CLEC2B, CLEC3B, CLGN, CLIC3, CLIC5, COL4A3, COMMD8, COTL1, CRYZ, CTSV, CXCL1, CXCL11, CXCL6, CXCL8, CYB5R1, CYBA, CYP4B1,
CYTIP, DAAM2, DCPH1, DDX3Y, DEFB1, DEGS1, DHCR24, DHRS2, DNAJB14, DNAJC12, DPP4, DPYSL3, DUSP4, DUSP5, DUSP6, EAF2, ECHS1, ECM1, EIF1AY, ENO3, ENPP4, EPHX1, ERLIN2, ESR1, EVI2A,
FKBP14, FOLR1, FTH1, G0S2, GADD45A, GALC, GALNT3, GBE1, GDF15, GLRX, GMPR, GPX3, GSTA1, GSTM3, HADHB, HBB, HBEGF, HGD, HMG20B, HMGN3, HMOX1, HOPX, HSD17B12, HSDL2, HSPA4L,
HSPB8, ID1, ID2, IGF2BP3, IGHMBP2, IL15, IL1B, ITM2C, JAM3, KCNJ15, KCNJ16, KDM5D, KIF5C, KYNU, LAPTM4B, LEPROT, LGALS3BP, LMNA, LXN, MAP7, MFHAS1, MINPP1, MLLT3, MMP3, MORC4,
MSLN, MYL4, NAT1, NAV3, NBL1, NEFH, NINJ2, NPTX2, NQO1, NR2C1, ODC1, ORM1, PAK1IP1, PCP4, PCYOX1, PDE1A, PDGFRA, PDIA4, PDZK1, PEG3, PFKM, PFN2, PIGF, PIR, PLAAT4,
PLIN2, PLXNC1, PRKCQ, PRPF4, PTGDS, PTP4A3, PTPRD, PTX3, QDPR, QPCT, QPRT, RAB13, RAB29, RCAN2, RDH11, RECK, RGS2, RHOB, RIDA, RIPK2, RPS4Y1, S100A12, S100A4, S100A8, SAMSN1,
SC5D, SCGB1D2, SCGB2A1, SCGB2A2, SCNN1A, SERPINA1, SERPINE2, SERPINI1, SFRP1, SIK1, SLC16A4, SLC2A3, SLC30A1, SLC38A1, SLC39A8, SLC7A11, SLC7A8, SORD, SPAG16, STXBP6, TALDO1, TBX3, TCIM, TFF3, TIPARP,
TM4SF1, TMEM14A, TMEM97, TNFRSF11B, TNNT1, TOB1, TPPP3, TSPAN13, TTN, TUBB2A, TXN, TXNIP, UCP2, UROD, USP9Y, VAMP1, VNN1, WT1, ZBTB20, ZDHHC11
